# CPC009 PC3 24H-vu0404997-2-10.0

Organism: Homo sapiens
Source: Enrichr library LINCS L1000 Chem Pert
Set type: genes differentially expressed after treatment with a drug or compound
Resource: https://clue.io/

Up-regulated or higher (24):
- BMP3 (bone morphogenetic protein 3)
- ING1 (inhibitor of growth family member 1)
- IGFBP1 (insulin like growth factor binding protein 1)
- INF2 (inverted formin 2)
- ENPP1 (ectonucleotide pyrophosphatase/phosphodiesterase 1)
- CDC14B (cell division cycle 14B)
- CDC14A (cell division cycle 14A)
- NRF1 (nuclear respiratory factor 1)
- CDKN2D (cyclin dependent kinase inhibitor 2D)
- CLDN7 (claudin 7)
- CD55 (CD55 molecule (Cromer blood group))
- TMEM230 (transmembrane protein 230)
- APMAP (adipocyte plasma membrane associated protein)
- AKT1 (AKT serine/threonine kinase 1)
- ADH5 (alcohol dehydrogenase 5 (class III), chi polypeptide)
- ZNF783 (zinc finger protein 783)
- CASKIN2 (CASK interacting protein 2)
- KCNJ5 (potassium inwardly rectifying channel subfamily J member 5)
- ALOX5AP (arachidonate 5-lipoxygenase activating protein)
- ZNHIT2 (zinc finger HIT-type containing 2)
- HLA-DQB1 (major histocompatibility complex, class II, DQ beta 1)
- RAB11FIP2 (RAB11 family interacting protein 2)
- NOTCH1 (notch receptor 1)
- CD81 (CD81 molecule)

Down-regulated or lower (5):
- GP9 (glycoprotein IX platelet)
- C2CD2L (C2CD2 like)
- MYC (MYC proto-oncogene, bHLH transcription factor)
- FZR1 (fizzy and cell division cycle 20 related 1)
- LPGAT1 (lysophosphatidylglycerol acyltransferase 1)
